# ASAH2B

Organism: Homo sapiens
Source: Harmonizome dataset LINCS L1000 CMAP CRISPR Knockout Consensus Signatures
Set type: gene perturbation
Association: gene-gene associations by differential expression of gene A following perturbation of gene B
Measurement: gene expression by L1000 assay

N-acylsphingosine amidohydrolase (non-lysosomal ceramidase) 2B.  (NCBI Entrez Gene Database, 653308)

Increased expression (249):
LTF, HERPUD1, JCHAIN, LXN, ITK, KYNU, IRS2, POU2AF1, GZMK, LEF1, CXCL13, HSPB1, SLC26A2, NELL2, SERPINA1, CSGALNACT1, DNAJA3, PBX1, MNDA, CD27, CXCL9, RARRES1, S100A8, HBB, SERPINB9,
CTSS, FYB1, S100A9, GPM6B, METRN, CD3D, GZMA, DNAJC12, KLRB1, NID1, FCN1, S100P, SORD, ALDH1A1, MMP12, CD3E, LYZ, CSTA, CAMK2N1, TBX3, CSRP3, BTG2, CD2, TADA2A, SULT1A1,
MT1F, NRN1, NAAA, ROBO1, IL2RB, S100A12, TNFSF10, PSAP, MT1G, SFRP1, CST3, GPI, HLA-DMB, IL2RG, QPCT, RNF144A, TFF1, TLR4, LCK, MT2A, COL7A1, PRKACB, FDXR, SAT1, COL4A5,
BTN3A2, MPHOSPH8, ENTPD1, FKBP11, TCN1, BTN3A1, CLEC7A, BTN3A3, PYGB, LPAR6, PRF1, C5AR1, CD99, PTCH1, C1orf115, PLK1, SERINC5, MT1H, SELL, WWOX, CXCL10, CCL5, MAGEA3, NT5DC2, IL7R,
STXBP2, ADAMDEC1, GYPC, TGM2, ACTN1, CYP4B1, PRAME, MAF, CXCL1, GIMAP4, LCN2, RAD23B, CCR5, MT1X, FXYD3, MT1HL1, FRAT2, RSL1D1, TPD52L1, BCL2A1, MLPH, P2RY13, SLC4A1, FOXO1, CD53,
APOC1, C2CD2, DHRS3, CYBB, MSMB, CBR3, RHOB, MBOAT7, TFAP2C, CD14, HACD1, CPA3, GIMAP5, TNFAIP2, TCIM, SLC22A4, SHROOM2, RNASE6, TBC1D4, NR2F2, IKBKE, MS4A6A, SRGN, STEAP1, SIDT2,
MAN1C1, BIRC3, WFDC1, CCR2, TNFAIP3, FOSB, SIRPG, HECA, HLA-DPA1, AHSP, HCLS1, HS2ST1, CD48, UPK1B, CHKB, CTSH, CCR7, CYTIP, KRT7, PIK3IP1, RGS10, GPR171, PITPNC1, CRTAP, GCH1,
ABCG1, CARHSP1, ITGA6, GBP2, MS4A4A, FCGR3B, ALOX5, SIAH2, AGR2, GRIA2, C3, MGST2, CHPT1, RRS1, ALAS2, HLA-DRA, NAGK, GZMB, NQO1, ACP3, AKAP12, SERPINF1, SAMHD1, BID, TGFB1I1,
AOC3, RUNX3, P2RY14, CD247, TFRC, HOXB7, ETHE1, PIEZO1, ARRB2, MAP3K5, PLXNC1, ITPA, MYCL, PTK2, CXCL5, CDH1, MAP2K6, SRPX, RNASET2, SEC13, PHKA1, DHRS9, IL32, AKAP7, TCF7,
FEZ1, TRIM14, IKZF1, PACSIN2, LTB, RIN2, LY75, GIMAP6, LMOD1, NPTXR, IQGAP2, SLC16A1, NTS, PLPP1, HLA-DQA1, PLBD1, CDKN1A, CDH3, NLRP2, CARMIL1, TAP1, CHRDL1, H2AC25, CDIPT

Decreased expression (250):
TIMM22, CXCL14, SPINK1, CTSZ, PEG10, CRABP2, RTN2, ADO, BBOX1, LY6E, TUBB2B, SUPV3L1, CRYAB, BCAT2, KIF1A, CASP2, CHI3L1, LGALS4, AOC1, TSPAN3, PCOLCE2, E2F2, PNMA2, ELN, AREG,
KRT19, CLCN4, IRX5, TIMP3, TNNT1, COMP, PENK, SERPINB2, SPRED2, BEX1, THBS1, DOK5, LOXL1, S100A4, PROM1, BMP4, ARHGAP29, FST, PLK2, PITX3, WSB1, EMX2, PTN, CNN3, PPP1R3C,
EFHD1, TNNI1, DDAH1, ACSL4, LPAR1, SHB, CKM, SWAP70, IFIT1, STK26, IL17RB, TFPI2, NACAD, TTN, ABCB1, LAMP5, IFI6, SLC38A1, TEX30, SMYD3, ADGRL2, GATA6, HMGCS1, FHL1, KCTD12,
DPYSL2, ALB, IPO13, VTCN1, TNFAIP6, GLS, ZFHX4, TP53BP2, UCHL1, LYN, GUCY1B1, HBS1L, GPR88, PDZK1, ANGPT1, HPN, HOXC10, CRP, NFASC, SCGB2A1, AHDC1, MBL2, PPP1R1A, SPINK2, ACAA2,
ALDH8A1, AMOTL2, HIP1, PLAAT3, DYNLL1, MTRR, DPP4, WASL, BTF3P11, PHLDA1, MSN, C14orf132, KLHL41, PAPSS2, CYB5A, SGCE, RECQL, MN1, SLCO4C1, MAB21L1, RGL1, IL17B, ACAT2, SST, ZNF22,
TTYH1, MAPT, NECTIN3, SLC4A4, ASS1, CHRNA3, PPP2R2B, OGT, FLNC, DKK1, SSPN, TPM3, UGT2A3, CCNA2, SPRY2, KRT14, ABCA2, HTRA1, BCAT1, KRAS, LCP1, GOLGA8H, DUSP11, PKP2, GSTM3,
EMP1, RBM34, PTK2B, SSBP2, MRPL13, GADD45A, TSPAN12, ANK2, HMGN3, SLC3A1, DNMBP, SLC6A3, ANKRD11, DHX15, SLIT1, PTP4A3, WASF1, RAMP1, ENPP4, MEN1, TOX, ACTA1, CMAS, SLCO3A1, AGAP1,
ATP1A2, TNNI2, PHACTR1, CAMK2B, PTPRD, ZBTB18, RCAN2, RAD21, PYGM, EDN1, SCGB1D2, TRIO, ALDOB, HAS1, TES, AP3S1, PDE4DIP, SIPA1L1, TIMP1, CLEC3B, FGFR1, HMGN1, FGFR3, SCRG1, PLLP,
PLEKHM1, HMGB2, ANXA4, TIMM17B, PXDN, DIPK1A, FOLR1, COL9A2, ANKRD1, AQP1, POLR2B, WASHC5, ERBB4, CHEK1, MAG, FUT1, THBS4, BRINP1, MYL1, ALPK3, PBX3, MYBPC2, HMGB3, XIC, RP2,
TNNC1, NEAT1, GLUL, LDHA, CDH16, PAPSS1, LAMP2, RASGRP3, RNASE1, CYP1B1, NAA40, IGFBP5, EHD2, SPRY4, LSM5, GRK2, ENPP2, CCDC198, GAL3ST1, EIF1AY, PPFIBP1, CALCA, SCAF4, TYRP1, IPO5

Link: https://ncbi.nlm.nih.gov/gene/653308
